Gene set: UPB1
Species: Homo sapiens
Database: Harmonizome dataset LINCS L1000 CMAP CRISPR Knockout Consensus Signatures
Description: ureidopropionase, beta. This gene encodes a protein that belongs to the CN hydrolase family. Beta-ureidopropionase catalyzes the last step in the pyrimidine degradation pathway. The pyrimidine bases uracil and thymine are degraded via the consecutive action of dihydropyrimidine dehydrogenase (DHPDH), dihydropyrimidinase (DHP) and beta-ureidopropionase (UP) to beta-alanine and beta-aminoisobutyric acid, respectively. UP deficiencies are associated with N-carbamyl-beta-amino aciduria and may lead to abnormalities in neurological activity. [provided by RefSeq, Jul 2008] (NCBI Entrez Gene Database, 51733)
Link: https://ncbi.nlm.nih.gov/gene/51733
Set type: gene perturbation
Association: gene-gene associations by differential expression of gene A following perturbation of gene B
Measurement: gene expression by L1000 assay

Increased expression (250):
NFATC3, MYBPC1, POSTN, GNAS, RPS4Y1, SRPX, CYP1B1, DES, MSMB, TSPAN8, IFRD2, PLN, PDLIM3, EPHB2, DCN, GOLM1, ALDH1A3, LGR5, MEIS2, ZDHHC6, SOBP, ASPN, SERPINF1, KCTD12, SLC4A4,
MAP2K5, PLA2G2A, MGP, SPOCK1, ZNF106, LYZ, CKM, SPRY2, LCP1, CXCL14, GDF15, NEBL, A2M, CHI3L1, IDH2, TTN, AKR7A2, KLK3, NCAPD3, MAOA, ACP3, PRUNE2, ADGRL2, TNNC1, KLK2,
SRGN, ACTA2, COL3A1, CNTN1, SLN, ABHD2, OLFM4, CHRDL1, RHOBTB3, TNFSF10, DMD, NBL1, NIBAN1, CCR2, KLHL41, CLIC5, DPEP1, TNNC2, LDB3, ATP1A2, SPARC, ARID4A, PCOLCE, GLB1L2, ALOX5,
FXYD1, SFTPA2, ACTN2, TPPP3, COL6A3, CDKN2C, JAG1, SPON2, MSLN, TM9SF3, ADGRF5, LCN2, THBS4, MYOT, SLCO1B3, OGN, ACAT2, TNNT1, P3H2, PDLIM5, FAM171A1, BIN1, ARHGAP6, SVIL, MYL1,
PLAT, CSRP3, CCL20, TNNI2, EIF1AY, MYL2, CDC14B, IGF1, MYL11, MACROD1, BPIFA1, TPM3, SORD, DEGS1, VCAN, ADAM9, EMILIN1, TNNI1, LGALS13, SEMA3C, FHL1, ZBTB18, TSPAN1, OTULINL, FLNC,
GMPR, IRS2, KDM5D, GAS1, PTGIS, PRKCA, MOXD1, TNNT3, CHP1, USP13, MEOX2, PPP3CA, SMPX, CD93, ACAD8, IL1R1, SIM2, LOX, RLN1, NR2F2, MUC4, CD1C, PDZRN3, AKAP12, NXN,
ANK2, CYTL1, NIPSNAP2, FKBP10, COL5A2, PID1, COLGALT2, RGS1, TUBA1A, ENOPH1, SATB2, TMSB15A, PAK1IP1, RNF144A, CCN2, SYNM, PTP4A2, ACSL5, PTPRN2, LAMA4, TMPRSS2, NFIB, C7, PNMA2, RAMP1,
SPRY1, AEBP1, NID1, CEMIP, RNASE6, GLO1, PTGER4, TCAP, DDAH1, XAF1, ARHGEF6, GNE, MXRA5, ENO3, DYNLL1, ABCA8, AHR, ATP2A2, THYN1, DIXDC1, AKT3, PABPC4, ZFPM2, ZCCHC24, LPAR6,
FCER1A, GUCY1A1, ABCC4, RAB23, MB, SCGB1A1, TCN1, COQ8A, TACSTD2, HSD17B12, PRKD3, CTNND1, MYOM1, NEK2, FERMT2, ANOS1, SORBS1, BGN, COLEC12, CCNB2, PDGFRA, NR2F1, PRIM1, PTPRE, CREB3L1,
RELN, ECM2, DCXR, VEGFA, ATP2A1, PBX3, TLCD3A, COL14A1, RHOBTB1, TMC5, WWTR1, SIX1, RTN1, FOLH1B, PKIA, DUOX2, LGALS3, LAMP5, CFI, GNA15, TACC2, STON1, MYCL, PITX3, EXPH5

Decreased expression (248):
MAP7, CLU, CD40, SNX11, PIP, USP7, MARCKS, KYNU, KRT23, SCGB2A2, XIC, MAGEA3, ANO10, STC2, CA2, SEL1L3, SYNGR3, ESR1, SERPINB2, ISG20, ADM, DNAJB1, AKR1B10, CGA, TPD52,
CAV1, EFHD1, TSC22D2, HMOX1, CKS2, COL4A5, POLG2, CNOT4, UGT2B17, ACKR3, MMD, PRKAR2B, CD8A, CITED2, SCGB2A1, BEX4, CSRP1, STC1, IFITM1, MAN2A1, EGR1, SST, MEIS1, RABAC1, GAPDH,
GCH1, MRPS16, SCGB1D2, DHRS2, HSPH1, KRT17, CDA, CHGB, RNF167, F2RL1, GLUL, SLPI, STX1A, TSPAN13, SI, VNN1, CA12, CBX1, TFAP2C, HSPA6, CLCA2, FGF13, HILPDA, H2AC6, NRN1,
L1CAM, AMIGO2, SNHG14, POU2AF1, BTG1, PERP, KRT14, ISG15, PXDN, PGD, LUC7L3, AIM2, SSX1, SELENOP, UGT2B28, EIF2S3, PRKCH, MS4A1, KDM6A, TNFRSF17, SULT1C2, ENO1, CYP26B1, ATP6V1B2, KRT81,
SOCS1, SERINC1, NEAT1, OGA, SYT1, CRISP3, CD59, PAX5, HP, PALLD, HACD3, PRKCZ, IL32, OSBPL10, CDK5RAP3, CHST1, DNMT3A, ZFAND5, CPS1, APOC3, CARMIL1, UGT2B15, PSAP, DNAJC6, JMJD6,
CD200, CALCOCO2, ATP6V0C, CLC, NELL2, KLRK1, CRCT1, MCM2, REEP5, MTCL1, MGST3, CAMK2N1, COL18A1, PLK2, PON3, OPN3, ZNF638, LITAF, ARHGEF3, AKR1C3, ABCG2, S100A12, ZNF165, APOA1, GM2A,
CRIP1, WDR91, TNFAIP2, BASP1, IL18, RBM34, MINK1, PPFIA1, CYB5R2, ATP6V0E1, CDKN1A, CTTN, SELENOT, PRDX1, ARG1, SLC7A7, CYREN, TM4SF20, CXADR, EZR, HSD17B2, GZMA, DSP, MSX1, FOSB,
CD79A, RHOB, MGAM, SLC30A1, MRPL18, PSMB1, CST7, MAGED2, NDRG1, GBP2, HAL, LYPD3, PPBP, MAGEA1, CORO1C, YPEL5, GRAMD2B, ABLIM1, ENPP1, HSPA2, CREM, KMO, SOX4, CHORDC1, NPY1R,
ANKRD12, ITPRID2, S100A7, CCL8, GABRA5, ARHGAP17, IL1B, MCF2L, ATG3, QPRT, TKTL1, HMGCS2, NFE2L1, RAP1GAP2, MFAP3L, MREG, CXCL11, WASL, PJA2, TNFSF4, IGF2BP3, NARF, CD55, SHTN1, PCK1,
ABHD4, PTHLH, DNAJC12, TFDP2, PILRB, COPA, CD79B, MMP9, EGLN3, GSTA1, GPM6B, MAGEA12, PDE2A, ARMCX6, MAPK13, FOLR1, COL4A6, CARHSP1, SLC6A8, PDLIM1, CACNA1A, CXCL9, SCGN
